Gene list: Rucaparib (phosphate)_BT-474
Species: Homo sapiens
Database: Harmonizome dataset Tahoe Therapeutics Tahoe 100M Perturbation Atlas
Description: Rucaparib (phosphate) perturbation in BT-474 cell line (Tahoe Therapeutics)
Set type: drug perturbation
Association: gene-drug perturbation associations by differential expression of gene following drug perturbation
Measurement: gene expression by RNA-seq

Increased expression (100):
- RPL19 (ribosomal protein L19)
- RPL23 (ribosomal protein L23)
- MT2A (metallothionein 2A)
- ERBB2 (erb-b2 receptor tyrosine kinase 2)
- NEDD4L (NEDD4 like E3 ubiquitin protein ligase)
- LPP (LIM domain containing preferred translocation partner in lipoma)
- THSD4 (thrombospondin type 1 domain containing 4)
- SHROOM3 (shroom family member 3)
- FTH1 (ferritin heavy chain 1)
- TRIO (trio Rho guanine nucleotide exchange factor)
- HNRNPA2B1 (heterogeneous nuclear ribonucleoprotein A2/B1)
- AGAP1 (ArfGAP with GTPase domain, ankyrin repeat and PH domain 1)
- NCOA3 (nuclear receptor coactivator 3)
- EIF4G2 (eukaryotic translation initiation factor 4 gamma 2)
- CREB5 (cAMP responsive element binding protein 5)
- ACTG1 (actin gamma 1)
- ANXA2 (annexin A2)
- ABCC3 (ATP binding cassette subfamily C member 3)
- RNF19A (ring finger protein 19A, RBR E3 ubiquitin protein ligase)
- SMC4 (structural maintenance of chromosomes 4)
- ITCH (itchy E3 ubiquitin protein ligase)
- RPS3 (ribosomal protein S3)
- VEGFA (vascular endothelial growth factor A)
- ARIH1 (ariadne RBR E3 ubiquitin protein ligase 1)
- ATXN1 (ataxin 1)
- SRCIN1 (SRC kinase signaling inhibitor 1)
- EGFR (epidermal growth factor receptor)
- RPL37A (ribosomal protein L37a)
- CEP250 (centrosomal protein 250)
- MSI2 (musashi RNA binding protein 2)
- NEBL (nebulette)
- EHMT1 (euchromatic histone lysine methyltransferase 1)
- ITGB6 (integrin subunit beta 6)
- ASCC3 (activating signal cointegrator 1 complex subunit 3)
- YWHAB (tyrosine 3-monooxygenase/tryptophan 5-monooxygenase activation protein beta)
- MUC6 (mucin 6, oligomeric mucus/gel-forming (gene/pseudogene))
- BIRC3 (baculoviral IAP repeat containing 3)
- RPS29 (ribosomal protein S29)
- ATP8B1 (ATPase phospholipid transporting 8B1)
- YAP1 (Yes1 associated transcriptional regulator)
- PTPRK (protein tyrosine phosphatase receptor type K)
- KIAA1217 (KIAA1217)
- GAPDH (glyceraldehyde-3-phosphate dehydrogenase)
- KMT2C (lysine methyltransferase 2C)
- RPL35A (ribosomal protein L35a)
- HLA-C (major histocompatibility complex, class I, C)
- UGCG (UDP-glucose ceramide glucosyltransferase)
- PRRC2B (proline rich coiled-coil 2B)
- UBE2E2 (ubiquitin conjugating enzyme E2 E2)
- MLLT6 (MLLT6, PHD finger containing)
- TFRC (transferrin receptor)
- RPLP0 (ribosomal protein lateral stalk subunit P0)
- NCOA6 (nuclear receptor coactivator 6)
- SLC22A23 (solute carrier family 22 member 23)
- TMEM45B (transmembrane protein 45B)
- PTPRN2 (protein tyrosine phosphatase receptor type N2)
- NAMPT (nicotinamide phosphoribosyltransferase)
- PTK2 (protein tyrosine kinase 2)
- KDM2A (lysine demethylase 2A)
- KRT7 (keratin 7)
- POTEF (POTE ankyrin domain family member F)
- FNDC3A (fibronectin type III domain containing 3A)
- ANKRD12 (ankyrin repeat domain 12)
- MYH9 (myosin heavy chain 9)
- DTNA (dystrobrevin alpha)
- RPL30 (ribosomal protein L30)
- GATAD2B (GATA zinc finger domain containing 2B)
- ADGRG6 (adhesion G protein-coupled receptor G6)
- TBC1D8 (TBC1 domain family member 8)
- SGMS1 (sphingomyelin synthase 1)
- FBXL20 (F-box and leucine rich repeat protein 20)
- BAZ1A (bromodomain adjacent to zinc finger domain 1A)
- MACF1 (microtubule actin crosslinking factor 1)
- VPS13B (vacuolar protein sorting 13 homolog B)
- ATG7 (autophagy related 7)
- MCL1 (MCL1 apoptosis regulator, BCL2 family member)
- RUNX1 (RUNX family transcription factor 1)
- LUC7L3 (LUC7 like 3 pre-mRNA splicing factor)
- RPL11 (ribosomal protein L11)
- RPL37 (ribosomal protein L37)
- PLCB1 (phospholipase C beta 1)
- KLF6 (KLF transcription factor 6)
- GRB7 (growth factor receptor bound protein 7)
- S100A14 (S100 calcium binding protein A14)
- RPL38 (ribosomal protein L38)
- PLEC (plectin)
- UQCRB (ubiquinol-cytochrome c reductase binding protein)
- CUL3 (cullin 3)
- HERC4 (HECT and RLD domain containing E3 ubiquitin protein ligase 4)
- DSCAM (DS cell adhesion molecule)
- MDM2 (MDM2 proto-oncogene)
- LARP4B (La ribonucleoprotein 4B)
- ENAH (ENAH actin regulator)
- IQGAP1 (IQ motif containing GTPase activating protein 1)
- ITGA2 (integrin subunit alpha 2)
- RPS13 (ribosomal protein S13)
- CSNK1D (casein kinase 1 delta)
- TBL1XR1 (TBL1X/Y related 1)
- ZNRF2 (zinc and ring finger 2)
- RPS19 (ribosomal protein S19)

Decreased expression (100):
- HSPA5 (heat shock protein family A (Hsp70) member 5)
- CEMIP (cell migration inducing hyaluronidase 1)
- IGFBP5 (insulin like growth factor binding protein 5)
- HSP90B1 (heat shock protein 90 beta family member 1)
- HSP90AB1 (heat shock protein 90 alpha family class B member 1)
- UBC (ubiquitin C)
- SCD (stearoyl-CoA desaturase)
- TCN1 (transcobalamin 1)
- ATP1B1 (ATPase Na+/K+ transporting subunit beta 1)
- PDIA3 (protein disulfide isomerase family A member 3)
- PTMA (prothymosin alpha)
- ASPH (aspartate beta-hydroxylase)
- ERO1A (endoplasmic reticulum oxidoreductase 1 alpha)
- PGK1 (phosphoglycerate kinase 1)
- EXT1 (exostosin glycosyltransferase 1)
- RARRES1 (retinoic acid receptor responder 1)
- SERPINB3 (serpin family B member 3)
- MYO6 (myosin VI)
- SERPINB4 (serpin family B member 4)
- LMAN1 (lectin, mannose binding 1)
- YPEL2 (yippee like 2)
- DUSP16 (dual specificity phosphatase 16)
- HMGCS1 (3-hydroxy-3-methylglutaryl-CoA synthase 1)
- YWHAZ (tyrosine 3-monooxygenase/tryptophan 5-monooxygenase activation protein zeta)
- PARP14 (poly(ADP-ribose) polymerase family member 14)
- CFB (complement factor B)
- EIF2AK2 (eukaryotic translation initiation factor 2 alpha kinase 2)
- ZNF609 (zinc finger protein 609)
- LMO7 (LIM domain 7)
- INPP4B (inositol polyphosphate-4-phosphatase type II B)
- TMEM123 (transmembrane protein 123)
- TES (testin LIM domain protein)
- RIMS2 (regulating synaptic membrane exocytosis 2)
- IDH2 (isocitrate dehydrogenase (NADP(+)) 2)
- RPS27A (ribosomal protein S27a)
- SAMD5 (sterile alpha motif domain containing 5)
- S100A6 (S100 calcium binding protein A6)
- MYO1D (myosin ID)
- PATL1 (PAT1 homolog 1, processing body mRNA decay factor)
- GOLGA4 (golgin A4)
- GARS1 (glycyl-tRNA synthetase 1)
- SRSF1 (serine and arginine rich splicing factor 1)
- SLFN5 (schlafen family member 5)
- ACTR2 (actin related protein 2)
- TNS3 (tensin 3)
- CDC50A (cell division cycle 50 P4-ATPase accessory subunit A)
- JUN (Jun proto-oncogene, AP-1 transcription factor subunit)
- VIM (vimentin)
- HS6ST3 (heparan sulfate 6-O-sulfotransferase 3)
- MAP4 (microtubule associated protein 4)
- FDPS (farnesyl diphosphate synthase)
- MORF4L2 (mortality factor 4 like 2)
- KDM3A (lysine demethylase 3A)
- SLC12A2 (solute carrier family 12 member 2)
- RAD21 (RAD21 cohesin complex component)
- ARHGAP35 (Rho GTPase activating protein 35)
- MAPK8 (mitogen-activated protein kinase 8)
- NDUFV2 (NADH:ubiquinone oxidoreductase core subunit V2)
- KDM5B (lysine demethylase 5B)
- CD59 (CD59 molecule (CD59 blood group))
- PTPN2 (protein tyrosine phosphatase non-receptor type 2)
- PDIA6 (protein disulfide isomerase family A member 6)
- GPC5 (glypican 5)
- DNAJC1 (DnaJ heat shock protein family (Hsp40) member C1)
- DICER1 (dicer 1, ribonuclease III)
- OAS3 (2'-5'-oligoadenylate synthetase 3)
- CEMIP2 (cell migration inducing hyaluronidase 2)
- TIPRL (TOR signaling pathway regulator)
- NUMB (NUMB endocytic adaptor protein)
- DENND5A (DENN domain containing 5A)
- DIAPH1 (diaphanous related formin 1)
- AUTS2 (activator of transcription and developmental regulator AUTS2)
- TRAM1 (translocation associated membrane protein 1)
- TPM1 (tropomyosin 1)
- VEZF1 (vascular endothelial zinc finger 1)
- ANKRD36C (ankyrin repeat domain 36C)
- FER (FER tyrosine kinase)
- G3BP2 (G3BP stress granule assembly factor 2)
- DNAJA1 (DnaJ heat shock protein family (Hsp40) member A1)
- RPS24 (ribosomal protein S24)
- RBPMS (RNA binding protein, mRNA processing factor)
- OSBPL9 (oxysterol binding protein like 9)
- SMC5 (structural maintenance of chromosomes 5)
- PDE4B (phosphodiesterase 4B)
- CLOCK (clock circadian regulator)
- YBX1 (Y-box binding protein 1)
- CANX (calnexin)
- INSR (insulin receptor)
- TOP2B (DNA topoisomerase II beta)
- OGA (O-GlcNAcase)
- CCDC47 (coiled-coil domain containing 47)
- CCNI (cyclin I)
- PLEKHB2 (pleckstrin homology domain containing B2)
- PJA2 (praja ring finger ubiquitin ligase 2)
- RBM27 (RNA binding motif protein 27)
- ABL2 (ABL proto-oncogene 2, non-receptor tyrosine kinase)
- EPRS1 (glutamyl-prolyl-tRNA synthetase 1)
- MAP3K2 (mitogen-activated protein kinase kinase kinase 2)
- CLIC4 (CLIC family member 4)
- MON2 (MON2 regulator of endosome-to-Golgi trafficking)
